BRD-A22032524_AMLODIPINE BESYLATE_PC3_6.0_h_10.0_um
Homo sapiens, Harmonizome dataset LINCS L1000 CMAP Signatures of Differentially Expressed Genes for Small Molecules

Set type: small molecule perturbation
Association: gene-small molecule associations by differential expression of gene following small molecule perturbation
Measurement: gene expression by L1000 assay

Increased expression (14):
ADGRG2, AGR2, BASP1, CLGN, CXCL8, HMOX1, LCN2, PI3, PIR, S100P, SLC4A4, SLC7A11, SQSTM1, TNFAIP6

Decreased expression (7):
- IGFBP2 (insulin like growth factor binding protein 2)
- EFEMP1 (EGF-like fibulin extracellular matrix protein 1)
- ADGRL2 (adhesion G protein-coupled receptor L2)
- MX1 (MX dynamin like GTPase 1)
- PROM1 (prominin 1)
- VTCN1 (V-set domain containing T cell activation inhibitor 1)
- SFRP1 (secreted frizzled related protein 1)
